Set: CPC006 CORL23 6H-chemistry 2804-10.0
Species: Homo sapiens
Database: Enrichr library LINCS L1000 Chem Pert
Set type: genes differentially expressed after treatment with a drug or compound
Resource: https://clue.io/

Up-regulated or higher (118):
- AASS (aminoadipate-semialdehyde synthase)
- ABCD3 (ATP binding cassette subfamily D member 3)
- ACKR4 (atypical chemokine receptor 4)
- ADAM18 (ADAM metallopeptidase domain 18)
- ADCY2 (adenylate cyclase 2)
- AKAP13 (A-kinase anchoring protein 13)
- ALDOB (aldolase, fructose-bisphosphate B)
- AMT (aminomethyltransferase)
- AMZ2 (archaelysin family metallopeptidase 2)
- AP2S1 (adaptor related protein complex 2 subunit sigma 1)
- APOE (apolipoprotein E)
- ARHGAP33 (Rho GTPase activating protein 33)
- ARHGAP35 (Rho GTPase activating protein 35)
- ARL4C (ARF like GTPase 4C)
- ASRGL1 (asparaginase and isoaspartyl peptidase 1)
- ATP5MJ (ATP synthase membrane subunit j)
- AURKA (aurora kinase A)
- BATF (basic leucine zipper ATF-like transcription factor)
- BSPRY (B-box and SPRY domain containing)
- C11orf71 (chromosome 11 open reading frame 71)
- C5 (complement C5)
- C6orf47 (chromosome 6 open reading frame 47)
- C6orf62 (chromosome 6 open reading frame 62)
- CASP6 (caspase 6)
- CCDC59 (coiled-coil domain containing 59)
- CCL25 (C-C motif chemokine ligand 25)
- CD44 (CD44 molecule (IN blood group))
- CDHR1 (cadherin related family member 1)
- CFH (complement factor H)
- CHD8 (chromodomain helicase DNA binding protein 8)
- CIAO3 (cytosolic iron-sulfur assembly component 3)
- CMAS (cytidine monophosphate N-acetylneuraminic acid synthetase)
- CNOT8 (CCR4-NOT transcription complex subunit 8)
- COPS8 (COP9 signalosome subunit 8)
- CRLF2 (cytokine receptor like factor 2)
- CROCC (ciliary rootlet coiled-coil, rootletin)
- CTDP1 (CTD phosphatase 1)
- DICER1 (dicer 1, ribonuclease III)
- DPM2 (dolichyl-phosphate mannosyltransferase subunit 2, regulatory)
- DPT (dermatopontin)
- DR1 (down-regulator of transcription 1)
- DSG2 (desmoglein 2)
- DTNA (dystrobrevin alpha)
- DVL1 (dishevelled segment polarity protein 1)
- EDA (ectodysplasin A)
- EDA2R (ectodysplasin A2 receptor)
- EIF3A (eukaryotic translation initiation factor 3 subunit A)
- EN1 (engrailed homeobox 1)
- EPOR (erythropoietin receptor)
- ERLIN1 (ER lipid raft associated 1)
- ESR1 (estrogen receptor 1)
- FBL (fibrillarin rRNA 2'-O-methyltransferase)
- FN1 (fibronectin 1)
- GAA (alpha glucosidase)
- GMFB (glia maturation factor beta)
- HAVCR1 (hepatitis A virus cellular receptor 1)
- HEMK1 (HemK methyltransferase 1, mitochondrial release factors N(5)-glutamine)
- HERC6 (HECT and RLD domain containing E3 ubiquitin protein ligase family member 6)
- HNF4G (hepatocyte nuclear factor 4 gamma)
- HNRNPA3 (heterogeneous nuclear ribonucleoprotein A3)
- HSP90B1 (heat shock protein 90 beta family member 1)
- HSPH1 (heat shock protein family H (Hsp110) member 1)
- IFI44L (interferon induced protein 44 like)
- IGFBP1 (insulin like growth factor binding protein 1)
- IGHM (immunoglobulin heavy constant mu)
- IQCH (IQ motif containing H)
- KAT7 (lysine acetyltransferase 7)
- KCNK5 (potassium two pore domain channel subfamily K member 5)
- LAP3 (leucine aminopeptidase 3)
- LGALS4 (galectin 4)
- LLPH (LLP homolog, long-term synaptic facilitation factor)
- LOXL1 (lysyl oxidase like 1)
- MEF2C (myocyte enhancer factor 2C)
- MELK (maternal embryonic leucine zipper kinase)
- MTMR7 (myotubularin related protein 7)
- NPEPL1 (aminopeptidase like 1)
- NR0B1 (nuclear receptor subfamily 0 group B member 1)
- NR0B2 (nuclear receptor subfamily 0 group B member 2)
- NR2E3 (nuclear receptor subfamily 2 group E member 3)
- NREP (neuronal regeneration related protein)
- NRG1 (neuregulin 1)
- NRP2 (neuropilin 2)
- PATZ1 (POZ/BTB and AT hook containing zinc finger 1)
- PHGDH (phosphoglycerate dehydrogenase)
- PKLR (pyruvate kinase L/R)
- PLCB3 (phospholipase C beta 3)
- PLP2 (proteolipid protein 2)
- PLSCR2 (phospholipid scramblase 2)
- PLXDC1 (plexin domain containing 1)
- PLXNA1 (plexin A1)
- POLG2 (DNA polymerase gamma 2, accessory subunit)
- POU5F1P4 (POU class 5 homeobox 1 pseudogene 4)
- PPID (peptidylprolyl isomerase D)
- PRCP (prolylcarboxypeptidase)
- PRY (PTPN13 like Y-linked)
- PTK2B (protein tyrosine kinase 2 beta)
- PTPRJ (protein tyrosine phosphatase receptor type J)
- RFPL2 (ret finger protein like 2)
- RFX1 (regulatory factor X1)
- RITA1 (RBPJ interacting and tubulin associated 1)
- RPL18 (ribosomal protein L18)
- SIRT3 (sirtuin 3)
- SLC29A1 (solute carrier family 29 member 1 (Augustine blood group))
- SMYD3 (SET and MYND domain containing 3)
- SOX11 (SRY-box transcription factor 11)
- SYNGR3 (synaptogyrin 3)
- TBC1D1 (TBC1 domain family member 1)
- TCP10L3 (t-complex 10 like 3 (pseudogene))
- UBE2C (ubiquitin conjugating enzyme E2 C)
- UBE3B (ubiquitin protein ligase E3B)
- UBQLN2 (ubiquilin 2)
- WASHC3 (WASH complex subunit 3)
- WNT7A (Wnt family member 7A)
- WSB2 (WD repeat and SOCS box containing 2)
- YJU2 (YJU2 splicing factor homolog)
- ZC3H7B (zinc finger CCCH-type containing 7B)
- ZNF586 (zinc finger protein 586)
- ZWINT (ZW10 interacting kinetochore protein)

Down-regulated or lower (49):
HESX1, BHLHE40, RAC2, CD27, GP2, LRP10, BEX4, CD24, BLOC1S1, NALF2, CHIC2, L1TD1, CRYBB1, PSMG1, SCP2, CPEB1, CROCCP3, L1CAM, CLCA2, ZSCAN16, NFKBIB, CHD3, KIAA0509, ZRSR2, HNRNPH2,
ELK4, IDH1, ZSCAN12, ZYX, H2BC8, DSP, NRCAM, FDFT1, TACC2, IDUA, ZNF93, EGFR, GATA3, INHBE, DCAF11, KRT10, NTRK2, UBR7, BLNK, ID4, CD33, RUVBL1, AAK1, ZZEF1
